Set: PMM1
Species: Homo sapiens
Database: Harmonizome dataset LINCS L1000 CMAP CRISPR Knockout Consensus Signatures
Description: phosphomannomutase 1. Phosphomannomutase catalyzes the conversion between D-mannose 6-phosphate and D-mannose 1-phosphate which is a substrate for GDP-mannose synthesis. GDP-mannose is used for synthesis of dolichol-phosphate-mannose, which is essential for N-linked glycosylation and thus the secretion of several glycoproteins as well as for the synthesis of glycosyl-phosphatidyl-inositol (GPI) anchored proteins. [provided by RefSeq, Jul 2008] (NCBI Entrez Gene Database, 5372)
Link: https://ncbi.nlm.nih.gov/gene/5372
Set type: gene perturbation
Association: gene-gene associations by differential expression of gene A following perturbation of gene B
Measurement: gene expression by L1000 assay

Increased expression (250):
POSTN, KRT14, LTF, TAGLN, STK10, XPO7, KRT5, CRABP2, PLK1, NUSAP1, KCTD12, SRPX, FABP7, ADI1, IFITM3, MT1E, MSN, CA2, CES1, EIF4H, ARHGDIB, GALNT6, PRR7, LGALS13, LMNB1,
IFITM2, METRN, SLC25A6, ANXA6, PXDN, ABHD17A, PLEKHJ1, S100A10, S100A8, BEX1, PRKAR2B, DHFR, RFC2, CDH1, THBS2, KRT15, H1-10, ZNF589, LSM5, IFRD2, H2AX, TMEM45A, RNH1, CXCL12, DIPK1A,
MEF2C, PTTG1, SPINK2, LIPG, FGR, LIMA1, ACTG2, NRN1, NRIP3, FABP4, CES3, KRT17, LCP1, POLE2, PLIN1, POLE3, SHMT1, CRYBG1, OXA1L, CD36, CXCL14, PTPRZ1, DHDDS, TFDP1, LMNB2,
HLA-B, AK4, EDNRB, TUBB4B, SLC5A6, TMT1A, UBE2G2, CPVL, UBE2S, SC5D, GNAQ, PIP, KRT2, AZGP1, POLR2E, ARHGAP32, SPRY4, ACTB, ITGB2, PLIN3, ACSM5, EXOC5, SH3BGRL3, FMO2, ACTA2,
SLC43A3, PLPBP, TUBB2A, EXT1, BBOX1, CD59, NSMF, NOTCH1, NCAPG2, SALL2, TCTA, PNPLA3, ASF1B, DNTT, IQGAP2, RSL1D1, ICMT, NAP1L4, PRDX2, NELFB, MCM2, LSM7, CX3CR1, NPDC1, PROM1,
ADIPOQ, ADH1B, FSTL1, XIC, ARID4A, ATP5F1D, BIRC5, DNMT3B, AP1S2, SRSF1, SLC47A1, SELL, AKIRIN1, C6, ELOVL2, ATP6V0E2, SH2B3, THOP1, COL3A1, POLR2L, NHERF1, TBC1D9, PIMREG, FN1, FNBP1,
PRC1, PBX3, FST, EXPH5, HACD3, ANPEP, YIPF5, CDH3, OGFOD1, IRAK1, FXYD5, NID1, CCNC, TUBB2B, SNRPA, AP2S1, PRMT1, PIPOX, ALG8, CASP10, AKAP1, SOX10, RPL36, HIP1, TAGLN2,
OPHN1, RBBP8, CASP1, G0S2, DCPS, TIMM22, RPS6KA1, ASAP1, RIC8A, TOR1A, ZWILCH, SLC4A4, RNPS1, HLA-DQA1, FHL1, TCF7L1, PRPF19, SYNE3, CDCA4, FBP1, DNAJC9, FUS, LCP2, EMP3, COTL1,
GLYAT, RAB27A, PODXL, TNPO3, DDX11, CCNA2, TMED9, DDX21, HLA-DPA1, GABRP, MCM4, MCM5, JPT1, MGP, TRMT5, CTNNBIP1, ARMCX2, SDC1, F12, TRIM29, SPRED2, MTHFD1, U2AF1, PDE4B, CITED1,
ACAD8, RRM1, YWHAE, FEN1, SET, DMTF1, KIF20A, CAV1, ARPC1A, PTPRE, RIN2, DLGAP5, CEP15, CRK, CX3CL1, PMPCA, SUB1, EDF1, MYO1B, TRIP6, GTPBP3, MRPL23, RXRA, NDUFS7, CTSZ

Decreased expression (247):
S100P, ADIRF, AKR1C3, CEACAM6, ABCC4, AGR2, CXCL10, TSC22D1, SLC38A1, AMIGO2, ATP9A, IFI27, BIK, SYT1, SLC16A4, CXCL11, VCAM1, CRISP3, TCIM, GALC, DLK1, SPOCK1, PPP3CA, ALDH3A1, IL1R1,
GPX2, COL4A5, ITGAV, ISG20, TGM2, SLC2A1, TGFBI, BIRC3, ROBO1, SIK1, CLU, GRIA2, IRS2, FOXF1, MSLN, CD40, GNG11, DNAJC12, TPSAB1, IFI44L, SLC12A2, WT1, CLGN, IFI6, CLIC5,
CDH17, CXCL13, GULP1, CSGALNACT1, JAG1, VEGFA, MX1, MYRF, SLC24A3, GPRC5A, SLC30A1, CXCL3, CAMK2N1, NFKBIE, LBH, RELB, MUC5B, SERPINA1, TACC2, JUP, DNAJC6, NEBL, JUNB, HERC6, GEM,
TBX3, SMAD3, ABCC1, TM4SF1, IGFBP5, CST7, CD9, CPA3, PRAME, ANXA4, TFF1, FABP6, GMPR, TPM2, CD69, MAP7, AOPEP, INSL4, ELF4, THSD7A, XCL1, SELE, CD38, PMEPA1, PBX1,
FGB, SLCO4A1, ELF3, TSPAN8, IFIT1, RAI2, GALNT7, CYP24A1, GSN, LOXL1, TM4SF4, CXCL1, H2BC5, CHN1, MBNL2, PDE10A, MEIS1, CADM1, KAT2B, CFH, MAF, SLC39A4, PFKFB3, KRT81, AREG,
FGA, ISG15, AKR1C1, EGLN3, KLK6, UCHL1, MX2, FYCO1, CCL20, LXN, ENPP4, CCL4, H1-2, TOB1, PDE4D, MMP7, FOSL2, MDK, TMPRSS2, PLCB4, TMEM59, S100A4, CHMP4A, AFF1, FGG,
TMPRSS4, ZNF267, H2AC6, PLCB1, ODC1, ID1, UBE2L6, ABCC3, IRF9, AKR1B10, AOC1, ACKR3, SLC22A3, NRCAM, HEPH, ARPP19, ADAMDEC1, TM4SF20, ZNF532, MAGEA3, ZC3H12A, WFDC1, IFI35, TNS3, CRIP1,
TLE4, TOX3, H2BC9, SPOCK2, TWIST1, TCN1, PDGFC, KCNMA1, DEPTOR, NBEA, FXYD3, APOL1, HPGD, SERTAD3, RSAD2, VPS13B, TM9SF3, PHACTR2, GBP2, PRSS21, GDF15, RNASE1, GYG1, TFEC, MT1M,
BASP1, MUC16, ITGB4, NPY, G3BP1, PTCH1, TMEM106B, SLC2A5, PFDN4, FUT8, NNMT, PON2, PDLIM5, NEDD9, PRSS3, APOD, FGFR2, HOXB7, DST, CREB3L2, LAPTM4B, GPNMB, MITF, FIS1, HSD17B11,
TESC, LRP4, HSPA2, GZMA, AKR1C2, TRAF5, RAB5B, HSPA12A, TAF1D, OSR2, TMEM14A, PDCD10, PLXNB2, EREG, HOXB6, ANXA3, RAB33A, CEACAM5, EPHB2, MRTFB, LGALS3BP, SST
